Gene set: BRD-K49669041_BX-912_PC3_24_h_10_um
Species: Homo sapiens
Database: Harmonizome dataset LINCS L1000 CMAP Signatures of Differentially Expressed Genes for Small Molecules
Set type: small molecule perturbation
Association: gene-small molecule associations by differential expression of gene following small molecule perturbation
Measurement: gene expression by L1000 assay

Increased expression (81):
- 1060P11.3
- AGR2 (anterior gradient 2, protein disulphide isomerase family member)
- ANXA4 (annexin A4)
- ASS1 (argininosuccinate synthase 1)
- ATP1B1 (ATPase Na+/K+ transporting subunit beta 1)
- BCL3 (BCL3 transcription coactivator)
- BIRC3 (baculoviral IAP repeat containing 3)
- CCL20 (C-C motif chemokine ligand 20)
- CCR7 (C-C motif chemokine receptor 7)
- CD48 (CD48 molecule)
- CD52 (CD52 molecule)
- CD69 (CD69 molecule)
- CDH3 (cadherin 3)
- CDKN1A (cyclin dependent kinase inhibitor 1A)
- CP (ceruloplasmin)
- CTSB (cathepsin B)
- CXCL10 (C-X-C motif chemokine ligand 10)
- CXCL5 (C-X-C motif chemokine ligand 5)
- CXCL8 (C-X-C motif chemokine ligand 8)
- DDIT4 (DNA damage inducible transcript 4)
- DLK1 (delta like non-canonical Notch ligand 1)
- ELF1 (E74 like ETS transcription factor 1)
- F2RL1 (F2R like trypsin receptor 1)
- FEZ1 (fasciculation and elongation protein zeta 1)
- FGB (fibrinogen beta chain)
- FGG (fibrinogen gamma chain)
- FN1 (fibronectin 1)
- GBP1 (guanylate binding protein 1)
- H2AC6 (H2A clustered histone 6)
- H2BC12 (H2B clustered histone 12)
- ICAM1 (intercellular adhesion molecule 1)
- IKBKE (inhibitor of nuclear factor kappa B kinase subunit epsilon)
- IL7R (interleukin 7 receptor)
- ITK (IL2 inducible T cell kinase)
- KRT81 (keratin 81)
- KYNU (kynureninase)
- LCN2 (lipocalin 2)
- LGALS3BP (galectin 3 binding protein)
- LTBP1 (latent transforming growth factor beta binding protein 1)
- LXN (latexin)
- MAFF (MAF bZIP transcription factor F)
- MAGEA3 (MAGE family member A3)
- MAGEA6 (MAGE family member A6)
- MAST4 (microtubule associated serine/threonine kinase family member 4)
- MMP7 (matrix metallopeptidase 7)
- MMP9 (matrix metallopeptidase 9)
- NEFL (neurofilament light chain)
- NFKBIA (NFKB inhibitor alpha)
- NFKBIE (NFKB inhibitor epsilon)
- NR4A3 (nuclear receptor subfamily 4 group A member 3)
- PCP4 (Purkinje cell protein 4)
- PDE4B (phosphodiesterase 4B)
- PDZK1IP1 (PDZK1 interacting protein 1)
- PITPNC1 (phosphatidylinositol transfer protein cytoplasmic 1)
- PLAT (plasminogen activator, tissue type)
- PLCB1 (phospholipase C beta 1)
- PLPP3 (phospholipid phosphatase 3)
- PTGS2 (prostaglandin-endoperoxide synthase 2)
- QPCT (glutaminyl-peptide cyclotransferase)
- RARRES1 (retinoic acid receptor responder 1)
- RGS1 (regulator of G protein signaling 1)
- RHOQ (ras homolog family member Q)
- SELL (selectin L)
- SESN1 (sestrin 1)
- SGK1 (serum/glucocorticoid regulated kinase 1)
- SOD2 (superoxide dismutase 2)
- SPOCK2 (SPARC (osteonectin), cwcv and kazal like domains proteoglycan 2)
- STS (steroid sulfatase)
- TBX2 (T-box transcription factor 2)
- TGFBR2 (transforming growth factor beta receptor 2)
- TGM2 (transglutaminase 2)
- TNC (tenascin C)
- TNFAIP3 (TNF alpha induced protein 3)
- TNFSF4 (TNF superfamily member 4)
- TNIP1 (TNFAIP3 interacting protein 1)
- TOB1 (transducer of ERBB2, 1)
- TOX3 (TOX high mobility group box family member 3)
- TRAC (T cell receptor alpha constant)
- TRBC1 (T cell receptor beta constant 1)
- XYLT1 (xylosyltransferase 1)
- YPEL5 (yippee like 5)

Decreased expression (44):
LMNB1, SFN, DNAJC9, CCNE2, FEN1, CEP55, AURKB, CDT1, EXO1, PPARG, MKI67, DTL, CDC6, GOLM1, CDC25A, MCM3, TLR4, MCM2, SERPINE1, SPC25, MCM7, KIF14, PARP2, RFC3, RAD51C,
POLR3K, ABHD3, PKP4, RFC4, MCM6, EIF1AY, DPT, TEX30, CDK1, NFATC3, HELLS, GINS2, ABCC5, CDC45, NCAPG, ATAD2, CFD, MCM10, AMFR
